# Vilanterol_COLO 205

Organism: Homo sapiens
Source: Harmonizome dataset Tahoe Therapeutics Tahoe 100M Perturbation Atlas
Set type: drug perturbation
Association: gene-drug perturbation associations by differential expression of gene following drug perturbation
Measurement: gene expression by RNA-seq

Vilanterol perturbation in COLO 205 cell line (Tahoe Therapeutics)

Increased expression (100):
LMO7, LRCH1, B2M, SPTBN1, LCN2, MACC1, PTBP3, ERBIN, MYO1E, B4GALT5, TMC5, DNAJC15, TXNIP, EPS8, GAPDH, EFNB2, AKAP13, CTNNB1, ITGA6, ARGLU1, SLC12A2, ZNF292, YWHAZ, IFI6, ELF3,
MGAT5, ENO1, SIPA1L2, TRIM2, RPS6, KLF5, SMAD3, MAN1A1, UBC, MAP7, UBR2, N4BP2L2, MED13, SOX9, FNDC3B, TNFRSF21, NFAT5, ERC2, P4HA1, RUNX1, CPEB4, LIMA1, ITGA2, AREG, ETV6,
SON, BCL2L1, TM9SF2, RBM47, TJP1, IFNGR1, CTNND1, PDZD8, PKM, KLF6, ZMYM2, FMN1, YAP1, EIF1, STK24, BAIAP2L1, PRSS3, EHF, ADAM10, IFI27, FZR1, ABHD2, ARHGAP5, PDIA3, DSCAM,
ELOF1, PAN3, KYNU, SERPINB1, CYP3A5, NPEPPS, DIP2B, RPS8, ARID4B, DIAPH1, EML4, JAK1, MCU, SPATA13, MEIS2, TSC22D1, IL20RA, ZFP36L1, TCF7L2, GPX2, HKDC1, RNF149, AHI1, IRS2, RPL18

Decreased expression (100):
PTMA LYZ SP100 PARP14 INTS6 RNF213 MUC20 STAT1 RIGI GMDS NPSR1 PLSCR2 XAF1 IFIT3 TRIO POLR2A IGFBP3 PLA2G2A EGR1 RAD51B AGAP1 RAB7A HLA-E RPS24 DDX60L
CANX TM4SF1 RSAD2 TBC1D22A DNAJA1 EPSTI1 OAS2 RPL31 MMP7 POU2F2 IFIT2 HM13 VIM MX1 HCN1 GRIN2B TNS4 HMGB1 ANKRD10 OAS1 KPNB1 NDRG1 PMP22 SLC9A1 TAS2R14
SCD DDX60 FUS CHST11 NUFIP2 FOSL1 S100A6 ACSL4 R3HDM2 DENND1A ACTG1 CUX1 SAMD4A IER3 FRMD5 DSCAML1 SELENOS CCDC32 LRRC23 GNB1 AGR2 ZKSCAN1 IGF2 FTH1 LDLRAD4
APOL6 IARS1 ADGRG1 HDLBP BRI3BP ARFGEF2 RPLP1 TPM4 SMURF2 RPL38 RPL7A PATJ TRIM25 HSPA5 MAML2 DDX17 VDAC1 ZNFX1 USP18 MYO1D TUFT1 FBXO39 TRIM56 RPL5 SLC5A3
